BF-18-MJ41_0.1uM
Homo sapiens, Harmonizome dataset NIBR DRUG-seq U2OS MoA Box Gene Expression Profiles

Dose=0.1uM, 2-[(6-Methylpyridin-2-Yl)carbamoyl]-5-(Trifluoromethyl)benzoic Acid, sortilin inhibitor (SORT1) targeting SORT1 (Novartis, 72706115)

Link: https://pubchem.ncbi.nlm.nih.gov/compound/72706115
Set type: drug perturbation
Association: gene-drug perturbation associations by differential expression of gene following drug perturbation
Measurement: gene expression by RNA-seq

Increased expression (68):
DHRS2, LGALS1, ELOB, NDUFB7, S100A11, RPL35, PSMB6, TIMP1, FAU, RPL11, PSMC3, RPS9, MRPL14, NDUFB9, CDC20, NDUFA11, TUBB4B, NDUFB11, S100A9, RPS16, RPS15, BLVRB, NAA38, FBL, GADD45GIP1,
TRMT112, UBC, IFI27L2, RUVBL2, SSR4, EIF3K, EEF1D, SIVA1, CD63, NDUFA2, RPS5, RPL28, PSMA7, NDUFS8, BUD31, SNRPD2, COX5B, MRPL52, RPL8, C12orf57, RPS3, RPL15, MRPL41, RNASEH2C, PSMB7,
TPM2, TIMM10, TUBA1B, RPL5, TMEM258, RPS26, GSTP1, CUTA, ATP5MF, MYL2, NDUFS7, C19orf33, ECI1, UXT, LSM7, RPL7A, MZT2B, RPP21

Decreased expression (7):
- SLC25A25 (solute carrier family 25 member 25)
- MYH10 (myosin heavy chain 10)
- CCSER2 (coiled-coil serine rich protein 2)
- NAGPA (N-acetylglucosamine-1-phosphodiester alpha-N-acetylglucosaminidase)
- RFTN1 (raftlin, lipid raft linker 1)
- THRAP3 (thyroid hormone receptor associated protein 3)
- PUM1 (pumilio RNA binding family member 1)
